Organism: Homo sapiens
Source: Harmonizome dataset Tahoe Therapeutics Tahoe 100M Perturbation Atlas
Set type: drug perturbation
Association: gene-drug perturbation associations by differential expression of gene following drug perturbation
Measurement: gene expression by RNA-seq

Increased expression (100):
TIMP3, CD55, FLNB, FTH1, SLC35F3, IGF2, PODXL, PALM2AKAP2, PHLDB2, ALCAM, PDLIM5, LDHA, SQLE, NAV2, HSPG2, ANO1, HERC4, LMO7, POTEF, GRB10, INTS6, LAMA5, FUT8, F3, PTMA,
HLA-E, LAMC2, KRT6A, EIF2S2, MTSS1, ADAMTS16, MUC5AC, ST3GAL6, ABTB2, ABI3BP, ATP2B4, TINAGL1, TRIO, HLA-A, SCD, SULF2, FTL, AKAP13, TMSB10, HSPA5, PLS3, KCNMA1, B4GALT5, B2M, ZFP36L1,
ARPC5, PCDH1, ANKRD11, RPL35A, CALB1, AMOTL1, CALR, PALLD, KCNK1, NCOR2, CD59, RCOR1, NFATC2, EGR1, PSD3, ZEB1, PGK1, THBD, ZC3HAV1, KIAA1671, ITPR3, SH3BGRL3, SQSTM1, ADAMTS6, MMP14,
HLA-B, SLCO1B3, RAI14, GPRC5B, NFKBIA, RNF217, SULF1, ENO2, HMGA1, HDAC9, EEF2, SOD2, MBOAT2, WDFY2, ITGB4, CD9, HIVEP1, ZSWIM6, PPDPF, KRT14, CAVIN1, VCL, S100A11, FBXO11, YWHAE

Decreased expression (100):
NDRG1 NAMPT MYOF GAPDH CLU CUL4B AHNAK RPS2 H1-0 ITGA2 ASPH KMT2E PRELID2 FOXP1 RPS6 MBNL1 ANLN MEF2A ARHGAP29 TMSB4X DHRS3 RIN2 CEMIP BCL2L1 FOXO1
NPM1 RBM39 YBX3 PLAT ANKRD12 ERC2 ADAR FNDC3B NUCKS1 ZNF292 NEK7 GPRC5A HSP90B1 KIAA1217 PARP4 PTPN13 MACF1 TNFRSF10D HSD17B2 OSMR KTN1 IFI16 AOPEP PPFIBP1 BZW2
SLC5A3 IL6ST METTL15 MYH9 NFAT5 CTNND1 ARRDC3 STAU1 CENPF YAP1 CKAP5 TXNIP ANKRD33B PDLIM1 ITGA6 ARFGEF2 DSTN YWHAZ STAT1 NIPBL LGR4 AKAP9 UACA RPL26 DENND4C
RNF220 MYO9A PTK2 HP1BP3 IFI44 AP3B1 TAF1D RPL7 DOCK5 WDR26 SLC38A2 COG5 DST ANO6 LUC7L3 NF1 CSNK1A1 EMP1 RPL21 PCCA FER RPL11 CRIM1 AGTPBP1 HIF1A

Set: Voriconazole_Hs 766T
Voriconazole perturbation in Hs 766T cell line (Tahoe Therapeutics)
